AB-87-II61_1uM
Homo sapiens, Harmonizome dataset NIBR DRUG-seq U2OS MoA Box Gene Expression Profiles

Dose=1uM, 2-(3,4-Dichlorobenzylidene)hydrazinecarboximidamide, Neuropeptide FF Receptor 2 (NPFF2) Agonists targeting NPFFR2 (Novartis, 9573348)

Link: https://pubchem.ncbi.nlm.nih.gov/compound/9573348
Set type: drug perturbation
Association: gene-drug perturbation associations by differential expression of gene following drug perturbation
Measurement: gene expression by RNA-seq

Increased expression (16):
- GAPDH (glyceraldehyde-3-phosphate dehydrogenase)
- RPL35 (ribosomal protein L35)
- CSNK2B (casein kinase 2 beta)
- APRT (adenine phosphoribosyltransferase)
- CST3 (cystatin C)
- RPL37 (ribosomal protein L37)
- SPRR2A (small proline rich protein 2A)
- UBA52 (ubiquitin A-52 residue ribosomal protein fusion product 1)
- TMSB10 (thymosin beta 10)
- RPS15 (ribosomal protein S15)
- LSM7 (LSM7 homolog, U6 small nuclear RNA and mRNA degradation associated)
- FAU (FAU ubiquitin like and ribosomal protein S30 fusion)
- HDAC5 (histone deacetylase 5)
- ELOB (elongin B)
- ROMO1 (reactive oxygen species modulator 1)
- TMEM258 (transmembrane protein 258)

Decreased expression (3):
CHAC1, TPCN2, SMTN
